YY1 (DataSet_03_337)
Homo sapiens, KnockTF

Method: differential expression after knockdown or knockout of a transcription factor or cofactor; direction is not given

Most changed genes, in the source's order (500):
VNN1, FOS, OSCAR, G0S2, FPR3, EPYC, CCL24, CCDC3, PTAFR, CCL7, ZNF154, MUM1, MICAL2, MS4A14, PER3, RAB13, HESX1, SERINC2, ZNF772, EDN1, NCF2, HOXB7, TMPRSS12, PTPN13, NGRN,
TTC39B, KEL, IL1A, ZNF678, RNF144A, MSH4, MYH7, IL1R2, KIF16B, STAC3, IGF2BP2, CYP2S1, DNAJC12, MUCL1, AP4B1, ACTL9, PRG2, IL18, NHSL2, H2BC9, MAT1A, THBS1, GSTT1, PPARG, COLEC12,
DLL1, SGMS2, DLX6, SCN11A, TEX9, BRD8, DNAI3, CA10, NFKBIZ, OR52I1, LMAN2L, CASKIN1, LCE2C, SDCBP, ACTL6B, RAI14, FOXB1, TEX13B, LPL, SLC39A10, OR5D16, FBXO36, CLMN, SH2D7, UST,
RNASE2, H1-9P, WASF2, KRTAP19-8, TMEM63B, ECEL1, STARD5, OR6C74, SBF2, ARHGEF17, SPINT1, AK7, C6orf47, LLGL2, INHBA, MAFB, CDHR1, SRGAP3, CYP4F24P, C1QB, PLAUR, HSD11B2, HMBOX1, ZC3HAV1, TRIM9,
ZNF254, CRYGN, VIM, TRPM1, TTTY6B, ZBTB22, TET2, SDSL, POLR2J3, OR5AK2, GP5, HGC6.3, DRC12, SMCP, ZNF415, KIAA1328, C3AR1, AQP9, ATF6, PEAR1, KRT25, OR6C68, LAMB3, IRF6, DGKE,
DEMA1, B3GNT4, RERGL, EBF2, DNAJA2, PDSS2, ARK2C, GLI3, C1QC, CDK1, ZFYVE16, SERPINA9, EPSTI1, SIGLEC7, MAFF, GPR52, ABCA3, LILRB4, CHRNA1, ZNF530, JUNB, SENP1, SYT16, PJA1, PDS5B,
EPB41L5, HTR3B, APC2, TRIM58, CD109, C1RL, SOCS6, GPHB5, MS4A13, GYG1, HERC2, TMCO6, DNAJB3P, SCG3, OR52N1, CXCL13, TMLHE, PRDM11, TTLL2, VWA1, RBBP4, ZNF703, FAM43B, HNMT, TMEM120B,
UBR2, KRT3, ZP2, SFRP1, MMP19, OR51F1, OR2D3, GSTM5, ATG3, OR4A15, KRTAP10-7, LINC02870, EFHC1, GRPEL2, GAMT, ACTN3, C4orf17, CSPP1, POTEA, ELAVL3, TBX2, MMP2, KRT80, FANK1, FHL5,
GUCA2A, SACK1E, TREM2, APOBEC3B, GARIN6, ALOX15B, PLOD2, ADAM18, TMTC2, RSPH3, ZSWIM1, CRB3, CES1P1, CDCP2, SCARA5, FAM120A, SEC31B, PCDH8, DHX57, NKX3-2, PYGO1, ACTR3B, UPK2, MKX, SH2D2A,
FAABTP, UNC5CL, ZDHHC20, NIPAL2, SEC22C, AMN1, PDCL2, MAGEC1, OR6S1, LRRC19, C5orf58, C1orf220, BEAN1, HTR1F, KCTD15, MATN2, PITPNM3, OR2B2, PRDX6, DTX3, IFT172, PRKCA, MYBPHL, NFATC2IP, SLC45A1,
ZNF843, PRAME, SLC35F5, TMEM229A, AATF, IL13RA2, FUT7, SERPINB3, MTMR11, KBTBD6, DMRT1, CAGE1, OR1F1, DHODH, ACTRT2, DSG1, DPF3, RNF182, DIRAS1, SYT10, POLR3F, OR9I1, DIRAS3, LCAT, WDR87,
KRTAP10-2, PRPF38B, EEIG2, GADL1, CD300E, KBTBD7, KIF6, WFIKKN2, SAFB, MICB, CHMP2B, ROBO1, SLCO1B3, GJC3, TRIML2, DMAP1, MRGPRE, TRAIP, TPTE, HTR1B, BHLHE22, TRAM2, KCNA7, TPPP2, WSB1,
SPICE1, TNNI1, SPRED3, KALRN, OR13C3, SLC35F4, VAMP1, UMODL1, CCNH, SNAPC5, OR4K15, GALNT7, CELP, NXPH2, RNF169, FOXQ1, BCL6B, COLEC11, C11orf68, ALDH1L2, KIAA1210, GABRA1, KRIT1, IKZF5, FOXG1,
ARL2, ESX1, GNRHR2, CTTNBP2NL, SPINK13, RND1, VN1R5, AR, PRND, GPRIN2, MAPK8, RUSC2, FCHO2, ACTBL2, ZNF418, GALNT2, FAM47A, CKAP4, EDIL3, RSPH9, NEO1, SAT1, PABPC1L2A, CD1E, CCDC12,
FMR1, LCE1E, CACNA1C, TGIF2, PPIP5K1, TFPI2, TTLL5, ZNF70, ZNF385D, ACE2, TMEM196, OR9K2, SDCBP2, SNORD8, RYR3, ZBTB40, GLB1L, ZNF578, MYADML2, TMC1, RAD52, MACIR, CTNNAL1, LAMA5, IRF4,
QRFPR, TRIM7, TMCO1, CDK18, CDC40, ITPR3, GRIP1, NOX1, TTC16, TP53TG5, H3C2, GGT6, MUSK, CPLX2, CMBL, THPO, CLIP3, PCDHA8, CPNE6, UACA, DMBX1, SULT1C4, GRB2, HERC2P4, SPAG17,
LOC391322, SPTLC3, PDE11A, LYPD6B, ITGA2B, IFNA7, RXFP1, MATN4, BAK1, KY, AQR, RAC3, DLK1, CTR9, NTN4, MTMR12, KIAA0753, IL20, OR14I1, PCGF2, ITGA9, KLHL20, CC2D2B, DNAJB6, FLYWCH1,
ACSM2A, KIF5A, ZNF157, USP10, HUWE1, PVR, OR1E1, SLC7A10, TAS2R8, OR5A2, PCDH10, TASL, LOXL3, YTHDC1, SNX5, IL40, RASSF6, ZNF470, MOBP, ZNF235, OSBPL2, SLC16A3, EN1, ARHGAP42, SEC16B,
ALOX12B, TNFSF12, C7orf25, CHIA, OR2G2, LDLRAD1, NPBWR2, DYNC1I2, FGG, ASB17, HINT3, SULT1E1, S100A14, UPB1, FBXL22, WDR37, OR5T1, HMGN5, PCDH12, CREG2, LRRC55, GLDN, DNAJC17, PKD1L1-AS1, PRRX1,
RIPK2, ORC2, SIN3B, MARK3, TUB, TMEM18, RASSF1, CCDC154, RPH3AL, CSMD3, SHANK1, AKAP12, PPME1, ZNF438, RASAL1, GRIK5, KLB, AWAT2, KDM6B, SLC25A48, KRTAP5-6, SCP2, PPM1J, CCDC149, MAGEA4
